# CRCGN013_HEPG2_24H:J14

Organism: Homo sapiens
Source: Harmonizome dataset Carcinogenome Chemical Perturbation Carcinogenicity Signatures
Set type: small molecule perturbation
Association: gene-small molecule perturbation associations by differential expression of gene following small molecule perturbation
Measurement: gene expression by L1000 assay

DMSO perturbation at 24 h in HEPG2 (Carcinogenome)

Increased expression (31):
- GPER1 (G protein-coupled estrogen receptor 1)
- CHMP6 (charged multivesicular body protein 6)
- MAST2 (microtubule associated serine/threonine kinase 2)
- STIMATE (STIM activating enhancer)
- ADRB2 (adrenoceptor beta 2)
- E2F2 (E2F transcription factor 2)
- ANO10 (anoctamin 10)
- CGRRF1 (cell growth regulator with ring finger domain 1)
- NOSIP (nitric oxide synthase interacting protein)
- EPHB2 (EPH receptor B2)
- MELK (maternal embryonic leucine zipper kinase)
- KLK15 (kallikrein related peptidase 15)
- UBQLN2 (ubiquilin 2)
- LCN2 (lipocalin 2)
- PACSIN3 (protein kinase C and casein kinase substrate in neurons 3)
- ACSM2A (acyl-CoA synthetase medium chain family member 2A)
- KCNK1 (potassium two pore domain channel subfamily K member 1)
- HDGFL3 (HDGF like 3)
- MINDY1 (MINDY lysine 48 deubiquitinase 1)
- CLPX (caseinolytic mitochondrial matrix peptidase chaperone subunit X)
- SLC2A10 (solute carrier family 2 member 10)
- GRIN2D (glutamate ionotropic receptor NMDA type subunit 2D)
- NFATC4 (nuclear factor of activated T cells 4)
- KLHL9 (kelch like family member 9)
- HLA-DMA (major histocompatibility complex, class II, DM alpha)
- RSPH14 (radial spoke head 14 homolog)
- ATP11B (ATPase phospholipid transporting 11B (putative))
- TNFRSF11B (TNF receptor superfamily member 11b)
- UPB1 (beta-ureidopropionase 1)
- TLR4 (toll like receptor 4)
- LRP10 (LDL receptor related protein 10)

Decreased expression (27):
HSD17B11 NT5DC2 CCNB2 PCNA DNAJA3 LAP3 ALDH7A1 GDF15 TSPAN4 CD320 IARS2 GOLT1B VDAC1 CHMP4B TLCD3A HACD3 DSG2 RHEB TES CDKN1B CPNE3 MAP4K4 FAT1 GNAS PPP2R3C
POLR2I C2CD5
